Silenced gene: CCT7
Species: Homo sapiens
Database: CM4AI KOLF21J CRISPRi Gene Perturbation Atlas, Harmonizome

Up-regulated genes (400):
AARSD1, ABHD13, ACACA, ACHE, ACTR5, ADAM15, ADAMTS3, ADCY7, AGA, AGER, AIF1L, AKAP5, ALG9, ALKBH1, AMN1, ANKAR, ANKLE1, AP5M1, ARHGEF38, ARRB1, ASNS, ASS1, ATM, ATP1B1, B3GALNT1,
BAALC, BAD, BAIAP2L1, BAMBI, BBS10, BCDIN3D, BCL11A, BCLAF3, BEAN1, BSDC1, BSN, C10orf88, C17orf67, C19orf47, C19orf84, C1orf198, C2orf69, CABLES2, CADM4, CALCOCO1, CATSPERB, CCDC62, CD151, CD44, CDC42,
CDH15, CDHR1, CDKN2AIP, CENPB, CEP63, CEP85, CEP97, CFAP57, CFTR, CHMP1A, CILK1, CLDN3, CLPSL1, CNTNAP1, COL4A3, COLEC10, COQ6, COQ8A, CORO7, CPEB1, CPOX, CSAD, CSPG5, CST6, CYB561D2,
DACH1, DAGLA, DDX21, DDX28, DDX42, DECR1, DEDD2, DENND3, DGAT2, DNAJB7, DNMT3A, DOCK10, DOCK8, DOLK, DPY19L2, DTX1, DXO, DYNLT5, DYSF, EDAR, EDEM3, EEF1AKMT3, EFR3B, EGF, EIF1AD,
EIF3M, EIF4EBP3, ELN, EMC9, ENO4, EPHA8, EPS15L1, ESCO2, ETV3, FAAH2, FAM114A1, FAM185A, FAM234B, FBXL12, FBXO33, FBXW4, FEM1A, FEZ2, FHL1, FIZ1, FKBP5, FOXI3, FOXRED2, FZD6, GCNT1,
GJB7, GLA, GMPPB, GNPTG, GPCPD1, GPR137B, GRM5, GTF3C4, HAUS2, HDAC11, HELLS, HERPUD1, HLA-DOB, HNRNPK, HRH3, HSPA1A, IER3, IFT140, IGF1R, IL11RA, ING3, INO80D, IRAK4, ITGA7, ITPR2,
KBTBD6, KBTBD8, KCNC3, KCNK17, KCNK6, KCTD15, KCTD6, KHNYN, KIAA0040, KIAA0930, KIF13B, KIF5A, KLC4, KLK8, LAYN, LIAT1, LMCD1, LRRC3B, LRRN3, LZTS1, MACROH2A2, MAFK, MAIP1, MALL, MAOB,
MARCHF1, MARS1, MAST3, MED19, MEMO1, METTL25B, MIGA2, MMP17, MMRN2, MOSPD3, MPPE1, MRGPRF, MROH7, MRPL35, MTRES1, MXRA8, MYO1F, MYOCD, MYORG, NAA38, NAA60, NADK2, NAGK, NALF2, NANP,
NAP1L2, NBPF3, NCAPH, NCK2, NCKAP5L, NDOR1, NDUFAF1, NDUFV2, NFKB2, NFKBIA, NFKBID, NHERF2, NMUR1, NOL6, NPC1L1, NPM2, NPR2, NRBP2, NRL, NTRK3, NUP42, OSGIN2, OXER1, PADI2, PANO1,
PARP10, PARP11, PATL1, PCBP2, PCDHB13, PCGF1, PDE7A, PET117, PEX11A, PFKFB2, PGAM5, PGAP3, PGM3, PHF23, PHKA1, PHLDB1, PIGO, PIK3C2B, PKD2L2, PLEKHA4, PLEKHA6, PLEKHH3, PLGRKT, PM20D2, PML,
PNPLA6, POGLUT3, POLR3H, POU5F1, PPFIA4, PPIL6, PPP3CC, PRDM14, PRDX4, PRIMPOL, PRNP, PRPSAP1, PRRG3, PTGER3, PTPN5, RAB24, RBCK1, RBMS1, RCN3, RECQL5, REPIN1, RERG, RGS19, RILP, RNF185,
RPRD1B, S1PR5, SAPCD1, SCAND3, SCARF1, SCD, SCUBE1, SCYL3, SDHAF4, SDK2, SEPTIN3, SEPTIN4, SERPINF1, SH2D2A, SHANK3, SHISAL2B, SLC15A1, SLC22A5, SLC2A12, SLC35A2, SLC35A5, SLC35F4, SLC66A3, SLC8B1, SLCO4A1,
SLCO4C1, SMAGP, SMARCC2, SMARCD3, SOCS3, SOCS5, SOD3, SOX15, SPRY3, SPSB4, ST6GALNAC6, STAC3, STAT4, SULT6B1, SYCE1L, SYCP2L, SYNE2, SYNGR2, SYT11, TACR3, TAF15, TAFAZZIN, TANGO2, TCEAL7, TCF19,
TCL1A, TES, TEX2, TEX29, TEX36, THNSL2, TIGD4, TIMM10B, TMBIM1, TMCC1, TMEM115, TMEM160, TMEM170B, TMEM196, TMEM200B, TMEM213, TMEM269, TMEM272, TMEM62, TMEM67, TMX3, TNIP2, TNS1, TOLLIP, TPM1,
TPRA1, TRAPPC1, TRIM38, TRPV2, TRPV4, TSACC, TTC6, TUBB4A, TULP1, UNC5CL, USP40, UXS1, VCF2, VCPIP1, VDR, VMA22, VPS39, WDCP, WNT9A, YBX2, YPEL2, ZBTB40, ZCCHC4, ZFAND1, ZFP37,
ZHX1, ZHX3, ZNF18, ZNF234, ZNF250, ZNF273, ZNF333, ZNF343, ZNF354A, ZNF358, ZNF367, ZNF441, ZNF513, ZNF548, ZNF594, ZNF595, ZNF599, ZNF600, ZNF613, ZNF614, ZNF707, ZNF75D, ZNF805, ZNF816, ZNF878
